# 1-Naphthyl Isothiocyanate-60 mg/kg in Corn Oil-Rat-Bone marrow-1d

Organism: Rattus norvegicus
Source: Enrichr library DrugMatrix
Set type: genes differentially expressed in rat or human cells and tissues after a compound
Resource: https://ntp.niehs.nih.gov/drugmatrix/

Up-regulated or higher (328):
Abcb10, Acaa2, Acadvl, Acta1, Actl6a, Acyp1, Adam15, Adprs, Akr1a1, Alad, Alas2, Alox5ap, Anapc11, Anapc15, Anp32e, Ap2m1, Apeh, Apoa1, ARD1, Arf5, Arrdc1, Asns, Atg101, Atp13a1, Atp5mc2,
Atp5mc3, Atp6v1c1, Atp6v1h, Bacc1, Banf1, Bap1, Baz1b, Bcas2, Bloc1s2, Bola1, Brd2, Bri3, Brpf1, Bsg, Bzw1, C1qa, C1qb, C1qc, Cabin1, Capg, Carhsp1, Cbx5, Cc2d1b, Cdc42, Cdc45,
Cdca8, Cdk1, Chac1, Cisd1, Ckap5, Cln6, Clpp, Cma1, Cmss1, Cndp1, Cnpy3, Coa5, Cog2, Copb2, Cops9, Copz1, Cotl1, Cox14, Cox19, Cox7a2l, Cpt1a, Creg1, Ctbp1, Ctdsp1, Ctss,
Cyb561a3, Cyb5a, Dazap1, Dctpp1, Ddx1, Ddx27, Dennd4b, Dhrs1, Dhrs11, Dnase1l3, Dpp7, Eif2s1, Eif3g, Erp29, Etf1, Exosc2, Exosc4, Fam89b, Fam98a, Fancd2, Farsb, Fbl, Fbxw11, Fcf1, Fcna,
Gadd45a, Gadd45gip1, Gapvd1, Gar1, Gars1, Gata1, Gda, Git2, Glmp, Gnb1, Gtf2b, Gtpbp2, Guk1, Gypc, H1f0, Hbs1l, Hcfc1r1, Hdac1, Hemgn, Hip1r, Hipk1, Hmgb2, Hmox1, Hspa8, Hspe1,
Ier2, Ifrd2, Inpp5f, Isy1, Kansl2, Kel, Kgd4, Kifc1, Pnp, Kntc1, Lamp1, Lamtor1, Larp7, Ldha, Lig1, Limd2, LOC100912041, LOC120101643, LOC682398, LOC685548, Lsp1, Lyar, Maf1, Manbal, Mat2b,
Mbd3, Mdc1, Mgat3, Micos10, Minpp1, Mob2, Mpp1, Mpst, Mrpl10, Mrpl16, Mrpl17, Mrpl28, Mrps12, Mrps16, Mrps24, Mrps25, Mrps9, Msrb1, Mtarc2, Mtch2, Mxd3, Mybl2, Myl11, Myo1g, Nap1l4,
Ndufa10l1, Ndufa5, Ndufaf8, Ndufb11, Ndufb8, Ndufs7, Nedd8, Nkg7, Nme1, Npc2, Npm1, Nsun2, Nucks1, Odc1, Orm1, Papss1, Parl, Pcna, Pfdn1, Pgam1, Pgls, Phb2, Phospho1, Pik3cd, Plac8,
Pmvk, Pnrc2, Polr1h, Polr2c, Polr2i, Ppa1, Ppp1cc, Ppp1r18, Ppp1r9b, Ppp3r1, Prc1, Prdx2, Prf1, Prg2, Prkag1, Prps1, Prpsap2, Psma1, Psma5, Psma6, Psmb10, Psmb3, Psmb7, Psmc1, Psmc4,
Psmd13, Psmd3, Psme1, Psmg1, Ptp4a3, Puf60, Pycard, Rab11a, Rapsn, Rassf5, Rbm22, Rexo2, RGD1561181, RGD1563521, Rgr, Rhog, Rmnd5a, Rnf10, Rpl10a, Rpl12, Rpl21, Rpl39, Rpl6, Rpp30, Rps10,
Rps15, Rps3a, Rps6, Rraga, RT1-Da, S100a4, S100a9, Sae1, Samm50, Sars1, Scoc, Sdf2l1, Sdhb, Septin1, Serp1, Sf3b2, Sft2d1, Shmt2, Slpi, Smc3, Smco4, Smox, Snrpa, Snx3, Spc24,
Srd5a3, Srm, Srp68, Srrm2, Srsf5, Stat2, Stmp1, Sumo3, Supt16h, Syk, Taldo1, Tarbp2, Timm13, Tk1, Tle5, Tmem14c, Tmem256, Tmem50a, Tmpo, Tnip1, Tnni2, Tnpo3, Tob2, Tor1aip1, Tprg1l,
Trappc1, Trim28, Trir, Trrap, Ttc1, Tuba1b, Tubb4b, Tubb5, Txnip, Tyrobp, Ube2z, Ubl4a, Ubqln1, Ubqln4, Ucp2, Urah, Usf2, Usp3, Usp5, Vcam1, Vps29, Vps36, Wbp2, Ypel3, Zc3h10,
Zfp36l2, Zfp414, Zfx

Down-regulated or lower (272):
Abtb1, Acly, Acta2, Adora3, Auh, Akap12, Akap17a, Akt1, Als2cl, Ankrd10, Ankrd13c, Anxa1, Ap1s2, Arhgdib, Arl6ip5, Arl8b, Arrb2, Atosb, Atp2b1, Atp5f1a, Atp5f1c, Atp5mc1, Atp5mf, B3GNT1, Bcap31,
Bpgm, Brk1, Brox, Btg2, C17h6orf62-ps1, Ca2, Calm2, Cavin2, Cbln2, Ccl6, Ccni, Ccz1, Cd36, Cd44, Cd48, Cd53, Cd63, Cdc25b, Cdc50a, Cdca4, Cdkn2c, Cdr2, Cdv3l1, Ceacam1, Cfl1,
Chchd3, Chmp5, Cib1, Cic, Clta, Cltc, Col1a1, Cox5a, Cox7b, Coxfa4l3, Cr1l, Cxcl12, Cxxc5, Ddx6, Dek, Dnajc9, Dnmt1, Dstn, Dusp7, Dync1i2, Eef1g, Eif5b-ps1, Emb, Eri1, Ewsr1,
F5, Fam111a, Fam117a, Fam120a, Fbxw5, Fcnb, Fech, Fgl2, Fhl1, Fth1, Gabarap, Gatad1, Gbe1, Gclm, Ghdc, Glul, Gmfg, Gripap1, Gsta2, H2ax, H2az2, Haus4, HIAT1, Hmbs, Hmga2,
Hmgb1, Hmgn1, Hnrnpk, Hnrnpm, Hp1bp3, Hsbp1, Hspa5, Hypk, Ibsp, Igfbp5, Ilk, Inhbe, Irak1, Itgb1, Itm2c, Jchain, Kcna2, Kdelr2, Krcc1, Lcp1, Lcp2, Lgals3, Lgalsl, Lig4, LOC120102456,
LOC366772, LOC690109, Lsm5, Ltap1, Lyz2, Memo1, Mier1, Mki67, Mkrn1, Mmp14, Mrps5, Msl1, Mxd4, Myh9, Ndufa3, Nedd4l, Nfe2, Nisch, Nlgn2, Nme2, Nptxr, Npy, Nudt21, Nup107, Ogt,
Os9, Pabir1, Pacc1, Pcbp1, Pcolce, Pdia3, Pdlim1, Pecr, Phf2, Plbd1, Popdc2, Ppp1cb, Prpf39, Prph, Prr13, Psma2, Psmb4, Ptcd3, Ptpn11, Ptpn18, Ptpn6, Pts, Rab27a, Rab5if, Rab6a,
Rack1, Ran, Ranbp9, Rasa3, Rb1, Rbbp7, Rbm10, Rbm39, Rbm8a, Rere, Rnaset2, Rnf130, Rnpc3, Rpia, Rpl10, Rpl23, Rpl29, Rpl32, Rpl35a, Rps11, Rps17, Rps19, Rps20, Rps5, Rps7-ps20,
Rps8, Rpsa, Rsad2, Sdcbp, Selenof, Selenoh, Septin5, Serf2, Sfpq, Sh3bgrl3, Skap2, Slc30a9, Slc40a1, Smap2, Snrpb, Snrpel1, Snw1, Son, Sparc, Spop, Sptbn1, Srgn, Stard7, Stmn1, Sub1,
Sypl1, Syvn1, Tacc3, Tacr1, Tagln2, Tardbp, Tfrc, Tgoln2, Thada, Tln1, Tm9sf1, Tmcc2, Tmed2, Tmed9, Tnc, Tnfsf13, Tollip, Top1, Tpcn1, Tpm4, Trappc13, Tsc22d4, Tspan3, Ttyh3, Uba2,
Ube2b, Ube2j2, Ubl3, Uhrf2, Uqcrh, Usp32, Usp33, Vdac3, Vps51, Vwf, Wdr1, Wdr13, Xpo1, Xpo7, Ybx3, Ypel4, Ywhah, Zc3h15-ps3, Zc3h7a, Zfand6, Zfp36l1, Zfp638
